Organism: Homo sapiens
Source: Enrichr library LINCS L1000 Chem Pert
Set type: genes differentially expressed after treatment with a drug or compound
Resource: https://clue.io/

Up-regulated or higher (75):
- AASS (aminoadipate-semialdehyde synthase)
- ADCY2 (adenylate cyclase 2)
- ADH5 (alcohol dehydrogenase 5 (class III), chi polypeptide)
- AHNAK (AHNAK nucleoprotein)
- AIMP2 (aminoacyl tRNA synthetase complex interacting multifunctional protein 2)
- ALG12 (ALG12 alpha-1,6-mannosyltransferase)
- ANKRD36BP2 (ankyrin repeat domain 36B pseudogene 2)
- ARHGEF3 (Rho guanine nucleotide exchange factor 3)
- ASIC2 (acid sensing ion channel subunit 2)
- ASRGL1 (asparaginase and isoaspartyl peptidase 1)
- ATP1A1 (ATPase Na+/K+ transporting subunit alpha 1)
- BHMT (betaine--homocysteine S-methyltransferase)
- C2CD5 (C2 calcium dependent domain containing 5)
- CAPN6 (calpain 6)
- CCL19 (C-C motif chemokine ligand 19)
- CCL25 (C-C motif chemokine ligand 25)
- CCL5 (C-C motif chemokine ligand 5)
- CCR9 (C-C motif chemokine receptor 9)
- CDC27 (cell division cycle 27)
- CDHR1 (cadherin related family member 1)
- CEP85 (centrosomal protein 85)
- CLDN7 (claudin 7)
- CRY2 (cryptochrome circadian regulator 2)
- DENND2D (DENN domain containing 2D)
- DICER1 (dicer 1, ribonuclease III)
- DNAJC9 (DnaJ heat shock protein family (Hsp40) member C9)
- DPF2 (double PHD fingers 2)
- DR1 (down-regulator of transcription 1)
- EHMT1 (euchromatic histone lysine methyltransferase 1)
- ELAVL1 (ELAV like RNA binding protein 1)
- ERCC5 (ERCC excision repair 5, endonuclease)
- ERLIN1 (ER lipid raft associated 1)
- FAM149B1 (family with sequence similarity 149 member B1)
- FDFT1 (farnesyl-diphosphate farnesyltransferase 1)
- FGA (fibrinogen alpha chain)
- GRID2 (glutamate ionotropic receptor delta type subunit 2)
- HADHA (hydroxyacyl-CoA dehydrogenase trifunctional multienzyme complex subunit alpha)
- HSP90B1 (heat shock protein 90 beta family member 1)
- IGFBP1 (insulin like growth factor binding protein 1)
- JPT2 (Jupiter microtubule associated homolog 2)
- KAT7 (lysine acetyltransferase 7)
- KHDRBS3 (KH RNA binding domain containing, signal transduction associated 3)
- KLHL21 (kelch like family member 21)
- MTHFD2 (methylenetetrahydrofolate dehydrogenase (NADP+ dependent) 2, methenyltetrahydrofolate cyclohydrolase)
- NREP (neuronal regeneration related protein)
- PHGDH (phosphoglycerate dehydrogenase)
- PLXNA1 (plexin A1)
- PODNL1 (podocan like 1)
- POLR1HASP (POLR1H antisense, pseudogene)
- PRY (PTPN13 like Y-linked)
- PTK2B (protein tyrosine kinase 2 beta)
- RPL18 (ribosomal protein L18)
- SH3BP5 (SH3 domain binding protein 5)
- SIKE1 (suppressor of IKBKE 1)
- SLC22A1 (solute carrier family 22 member 1)
- SLC27A3 (solute carrier family 27 member 3)
- SLC3A2 (solute carrier family 3 member 2)
- SMNDC1 (survival motor neuron domain containing 1)
- SPATA6 (spermatogenesis associated 6)
- SPICE1 (spindle and centriole associated protein 1)
- SSTR3 (somatostatin receptor 3)
- SYNGR3 (synaptogyrin 3)
- TCEA2 (transcription elongation factor A2)
- TCERG1 (transcription elongation regulator 1)
- UBQLN2 (ubiquilin 2)
- ZMIZ1 (zinc finger MIZ-type containing 1)
- ZNF586 (zinc finger protein 586)
- ZNF839 (zinc finger protein 839)
- ZNF84 (zinc finger protein 84)
- ZNF93 (zinc finger protein 93)
- ZNHIT1 (zinc finger HIT-type containing 1)
- ZNRF4 (zinc and ring finger 4)
- ZP2 (zona pellucida glycoprotein 2)
- ZPBP (zona pellucida binding protein)
- ZRSR2 (zinc finger CCCH-type, RNA binding motif and serine/arginine rich 2)

Down-regulated or lower (55):
- ALDH1A2 (aldehyde dehydrogenase 1 family member A2)
- APOA1 (apolipoprotein A1)
- APOBEC3G (apolipoprotein B mRNA editing enzyme catalytic subunit 3G)
- ARHGEF4 (Rho guanine nucleotide exchange factor 4)
- ASCL1 (achaete-scute family bHLH transcription factor 1)
- ATP2B3 (ATPase plasma membrane Ca2+ transporting 3)
- ATP5PO (ATP synthase peripheral stalk subunit OSCP)
- CCNC (cyclin C)
- CD63 (CD63 molecule)
- CDKN2A (cyclin dependent kinase inhibitor 2A)
- CHML (CHM like Rab escort protein)
- CLINT1 (clathrin interactor 1)
- CTNND1 (catenin delta 1)
- CTSZ (cathepsin Z)
- CYFIP2 (cytoplasmic FMR1 interacting protein 2)
- DAXX (death domain associated protein)
- DICER1 (dicer 1, ribonuclease III)
- DNM1L (dynamin 1L)
- DOCK6 (dedicator of cytokinesis 6)
- DTNA (dystrobrevin alpha)
- EFCAB11 (EF-hand calcium binding domain 11)
- EPAS1 (endothelial PAS domain protein 1)
- EYA2 (EYA transcriptional coactivator and phosphatase 2)
- FFAR2 (free fatty acid receptor 2)
- HAVCR1 (hepatitis A virus cellular receptor 1)
- HBS1L (HBS1 like translational GTPase)
- IGHM (immunoglobulin heavy constant mu)
- IMPDH1 (inosine monophosphate dehydrogenase 1)
- ITCH (itchy E3 ubiquitin protein ligase)
- ITGA8 (integrin subunit alpha 8)
- ITGBL1 (integrin subunit beta like 1)
- KCNA3 (potassium voltage-gated channel subfamily A member 3)
- KCNJ16 (potassium inwardly rectifying channel subfamily J member 16)
- LHCGR (luteinizing hormone/choriogonadotropin receptor)
- LSR (lipolysis stimulated lipoprotein receptor)
- NOS2 (nitric oxide synthase 2)
- NPR2 (natriuretic peptide receptor 2)
- NRP1 (neuropilin 1)
- NUDT21 (nudix hydrolase 21)
- PPID (peptidylprolyl isomerase D)
- PTPRC (protein tyrosine phosphatase receptor type C)
- RASGRF1 (Ras protein specific guanine nucleotide releasing factor 1)
- RELB (RELB proto-oncogene, NF-kB subunit)
- RGS10 (regulator of G protein signaling 10)
- RPAIN (RPA interacting protein)
- RPS16 (ribosomal protein S16)
- SEC22B (SEC22 homolog B, vesicle trafficking protein)
- SPAG7 (sperm associated antigen 7)
- STAT5B (signal transducer and activator of transcription 5B)
- SULT1E1 (sulfotransferase family 1E member 1)
- TMEM106C (transmembrane protein 106C)
- YRDC (yrdC N6-threonylcarbamoyltransferase domain containing)
- ZKSCAN5 (zinc finger with KRAB and SCAN domains 5)
- ZNF821 (zinc finger protein 821)
- ZNF862 (zinc finger protein 862)

Set: CPC006 RMUGS 6H-BRD-K52075040-44.4
